Organism: Homo sapiens
Source: CM4AI KOLF21J CRISPRi Gene Perturbation Atlas, Harmonizome

Up-regulated genes (245):
ACKR5, ACVRL1, ADAMTSL5, AFM, AGMO, AKR7A3, ALDH3A1, ALOX15B, ANGPTL6, ANKRD2, ARL17B, ARMH2, ARMH4, ASB12, ASB17, ATG13, ATOSA, ATP6V0D2, AVPR1B, AZGP1, B3GNT8, BCL2A1, BFSP2, BMP3, C1orf146,
C1orf162, C1orf232, C1QL2, C1QTNF9B, C20orf144, C2orf78, CA11, CALHM5, CARD18, CCDC116, CCDC178, CCDC78, CCDC83, CCSER2, CDH26, CDHR5, CDKN1A, CEACAM8, CELA3B, CERKL, CFAP47, CFDP1, CLASP1, CLCNKB, COL4A5,
CORO6, CPHXL, CRH, CSMD2, CSNK2A1, CSTL1, CYP3A43, DDX42, DMP1, DRD5, DUSP29, E2F3, EFCC1, EFL1, EML6, ENTHD1, EPCIP, EPO, EPS15L1, ERICH4, ERMN, FAM156B, FAM184A, FAM78B, FANCL,
FBXO47, FCGR3A, FGF7, FITM1, FOXD1, FRMD7, GDF6, GLYAT, GPBAR1, GPR179, GPRASP3, GPRC5D, GPX2, GRIA2, GRP, GSC2, H2BW2, HCST, HECTD1, HMGCS2, HORMAD1, HPR, HSD17B13, HSPBP1, HTR3B,
HTR5A, HTRA4, IFITM10, IHO1, IL23R, ITIH4, ITPKA, KCNA1, KCNH7, KLHL12, KRT15, KRTAP13-4, LAMP1, LCN1, LGI4, LILRA6, LILRB3, LIME1, LINGO2, LOC107986837, LOC124905976, LOC124909439, LRRC15, LRRC74B, LUC7L,
MAGEB17, MAP1LC3B2, MAP3K2, MB21D2, MBTD1, MC1R, MC5R, MPPED2, MUC22, MYBL2, MYH13, MYH6, MYL5, MYRIP, NAPSA, NCOA1, NEFH, NEURL3, NIPA1, NMUR2, NPBWR2, NPFF, NSD1, NTSR1, NYAP2,
OAZ3, ODAD2, OIT3, OLIG3, OR2V2, OR7D2, OSBPL10, OTUD6A, P3H2, PBRM1, PCDH7, PENK, PERM1, PIK3R6, PLA2G2C, PNPLA1, PODN, POLR2J3, POTEA, PPY, PRB4, PREPL, PRSS57, PSD4, PTGER1,
PTPN1, PTTG2, RBM14, RFXANK, RGPD4, RLBP1, ROS1, RPGRIP1L, S100A5, SCN10A, SDR16C5, SEC61A2, SELL, SERPINA6, SF1, SIM2, SLC17A3, SLC1A7, SLC22A13, SLC25A45, SLC2A7, SLC7A13, SLC7A9, SLC9A3, SMARCD1,
SOCS5, SPATS1, SPINK14, SPMAP2, SPRN, SRD5A2, SST, SSX3, ST8SIA2, STARD6, STAT1, SYN3, SYNPO2, TACC2, TAF8, TBPL2, TCEA3, TEKT5, TEX101, TEX52, THPO, TMEM225B, TMEM273, TMEM64, TNIP3,
TNNI2, TPBGL, TTLL2, TUBA4B, TXNDC8, VARS1, VIRMA, VWA3A, VWA7, WFDC1, XCR1, XPNPEP2, ZBED11, ZBTB16, ZC2HC1B, ZC3H11D, ZC3H12D, ZNF254, ZNF467, ZNF492

Silenced gene: GABRD
